Organism: Homo sapiens
Source: Enrichr library LINCS L1000 Chem Pert Consensus Sigs
Set type: genes differentially expressed after treatment with a drug or compound
Resource: https://maayanlab.cloud/sigcom-lincs/#/Download

Up-regulated or higher (247):
PHACTR2, DPT, STK17A, SV2B, ETNK1, POLE2, MFAP5, DDX21, CFD, COMP, BAG2, TFCP2, FEN1, FLT3, HIC2, FUT1, NAT1, INPP5A, MAB21L2, RAMP1, PDGFRL, PROCR, ZFPM2, CDC20, SLC16A1,
HELLS, COX7A1, MRPL16, RCAN2, FASTKD3, LRRC15, MYT1L, E2F8, RARRES2, TOP2A, NFATC3, CYP26B1, VCPKMT, KLK5, RECQL, PPARG, COL10A1, LPCAT3, ADCY1, MTUS1, ARHGAP29, ABHD3, DUSP7, NEFM, ADRB2,
GOLM1, MFAP4, HACD2, CARD10, RFC5, PLAC8, GULP1, SASH1, TRAM1, SMC1A, MT1M, FAM3C, PGC, FBLN1, MYRF, NOL11, SMTN, PHTF2, STMN2, CALHM2, HOXB7, SPIN1, ELOC, IGFBP6, GRK5,
FAM13B, HSD17B2, PEX3, RBM26, PAXIP1, HOXB6, S100A4, ASRGL1, RBM6, GPX7, RAD51AP1, ATG3, SLC4A2, NCAPD3, FKBP14, CCND1, NID1, INTS13, PIK3R3, EEF1A2, PMM2, PTGIS, STRN3, BGN, CRIP1,
LY6E, MRPL42, DCN, ENPP2, ELAC2, ST6GALNAC5, HSPA4L, LGALS3BP, MAB21L1, RABGGTB, VSNL1, CD44, RAB40B, LSM5, SPON2, NRIP1, KRT7, ADIRF, MRPL19, EDRF1, CD200, MUC1, FGD6, GCNT3, GAS1,
SAP30, RFC3, CD320, NDUFAF4, PLAU, CANT1, FGL1, PTS, DDX3X, DCLK1, SNAP25, MSMB, PSMA3, TXNDC9, AGPAT5, DLD, AEBP1, DKK1, NXN, RNH1, WASF1, PIK3C2B, PSMD11, GRB14, OSR2,
NSG2, TAGLN, SLC38A1, VPS72, COL4A2, HOXB2, HOXA11, SLC31A2, NPTN, TEFM, MCM6, THBS2, PUF60, CARMIL1, KLK10, LACTB2, SFRP4, IFI27, OLFML3, CDK8, ACSL4, NFKB2, MMP2, AMIGO2, PCSK5,
SERPINF1, FGFR1, PROM1, HOXC6, MTMR9, EXPH5, SLC17A7, MXRA5, PSMD12, SLC20A1, LTBP3, NNMT, IDH3A, ACAD8, DBF4, IGF1, CITED2, BAZ1A, FASN, PAFAH1B1, HOXC10, C2CD5, TMEM70, POLG2, FAP,
INA, MICU2, ASPN, MRPL12, CAVIN3, SLC30A1, PLCXD1, EIF4G1, FCHO1, DNA2, CKAP2, PTGER3, TIMP1, REV3L, LGR4, SCNN1A, KRT8, TRIM22, AXL, SERPINB9, JPT1, COL6A2, LAMP5, GRHL2, KRT19,
ACAT1, TM4SF4, RIMBP2, MUC5B, ZNF468, APLP2, ISLR, SPON1, CAPN1, RCOR1, CILP, TNFAIP8, SYT1, NMNAT2, UCHL5, HSPB8, CFH, CAV1, KPNA2, PPL, TTC39A, PCLAF

Down-regulated or lower (246):
ABLIM1, ACOX2, ADM, ALDH6A1, ALDOC, ANXA3, ANXA6, APOC2, ARG1, ARHGAP22, ATF3, ATP5MC2, ATP8B1, AUTS2, BAMBI, BBOX1, BCAS3, BCL11B, BCL2A1, BEX3, BPHL, BPI, BTN3A1, BTN3A3, C5AR1,
CAMP, CAPN3, CASC3, CAST, CCL5, CD300A, CD52, CD59, CD8A, CDH1, CDH3, CDKN1A, CEACAM6, CEACAM8, CHL1, CHMP2A, CHPT1, CHST2, CLC, CLCA1, CLCN3, CLDN8, CLEC7A, CNR1, COG7,
COL9A2, CPA3, CPS1, CRISP3, CRYL1, CSF1, CST7, CTSS, CXADR, CXCL2, CXCL5, CXCL8, CYP4F3, DCT, DDIT4, DEFA4, DEFA5, DEFA6, DEPP1, DHDDS, DIAPH2, DLK1, DRC9, DTNA, E2F2,
EFCAB14, ELOVL5, EPHB2, EPX, ERGIC3, F3, FABP7, FAM107A, FAM162A, FAM171A1, FCGBP, FCN1, FGGY, FGR, FLOT1, FOSB, FOXG1, FPR1, GBP1, GIMAP6, GNAS, GNG11, GPC3, GPC4, GSTO1,
GZMA, HEY1, HLA-A, HLA-B, HMG20B, HMGCS1, HMGCS2, HMGN2, IFI16, IFT122, IGFBP5, IGSF6, IKBKE, IKZF1, IL2RG, IL32, IL7R, ITGB3, JUN, KCNN3, KDM3A, KLF9, KLRC3, KLRK1, KRT15,
KYNU, LEFTY1, LGMN, LGR5, LIMCH1, LTF, LYN, MAGEA3, MAGEA6, MAP1LC3B, MARCKS, MFSD12, MGAM, MLF1, MMP12, MMP8, MMP9, MSMO1, MTCH1, MUC2, MYO5A, NDRG1, NDUFB1, NEBL, NMRK1,
NOX1, NPC2, NQO2, NR3C1, OGFRL1, OLFM4, ORAI3, P2RY13, PACSIN3, PADI2, PADI4, PAN2, PCDH9, PDE8B, PDZK1IP1, PF4, PGK1, PGLYRP1, PI3, PIP4K2A, PKIG, PLBD1, PLEKHB1, PLOD1, PMEL,
PMP2, PNRC1, POFUT2, PPBP, PPOX, PPP1R11, PRG2, PRKCH, PTX3, RAB27A, RBL2, RCBTB2, RELB, RGS1, RHOB, RHOBTB1, RHOC, RNF167, ROBO1, RPL36, RRAGD, RRP12, S100A7, S100B, S100P,
SATB2, SCD, SEC14L2, SERP1, SERPINB6, SGK1, SKAP2, SLC22A4, SLC25A14, SLC27A3, SLC2A10, SLC4A4, SLC7A11, SOX10, SPINK4, SPP1, SSBP2, STC1, SV2A, TAL1, TARBP1, TARP, TBC1D4, TBC1D5, TCIM,
TCL1A, TF, TFPI, TGFBI, TGFBR2, TKTL1, TNFAIP3, TNIK, TUBB2A, TXNIP, TYRP1, UBL5, USP7, VAMP3, VEGFA, WASF2, WIPF1, WWOX, YPEL5, ZNF395, ZNF721

Set: Nateglinide
